CPC014 A549 6H-ei-215-10.0
Homo sapiens, Enrichr library LINCS L1000 Chem Pert

Set type: genes differentially expressed after treatment with a drug or compound
Resource: https://clue.io/

Up-regulated or higher (96):
- AAK1 (AP2 associated kinase 1)
- ABAT (4-aminobutyrate aminotransferase)
- ABI2 (abl interactor 2)
- ACKR4 (atypical chemokine receptor 4)
- ADCY2 (adenylate cyclase 2)
- ADH5 (alcohol dehydrogenase 5 (class III), chi polypeptide)
- AFF1 (ALF transcription elongation factor 1)
- AGL (amylo-alpha-1,6-glucosidase and 4-alpha-glucanotransferase)
- ALG12 (ALG12 alpha-1,6-mannosyltransferase)
- ALG8 (ALG8 alpha-1,3-glucosyltransferase)
- ALMS1 (ALMS1 centrosome and basal body associated protein)
- ALPG (alkaline phosphatase, germ cell)
- AMDHD2 (amidohydrolase domain containing 2)
- ANP32A (acidic nuclear phosphoprotein 32 family member A)
- APEH (acylaminoacyl-peptide hydrolase)
- AQP1 (aquaporin 1 (Colton blood group))
- ARHGAP33 (Rho GTPase activating protein 33)
- ARHGAP35 (Rho GTPase activating protein 35)
- ASMT (acetylserotonin O-methyltransferase)
- ATF2 (activating transcription factor 2)
- ATN1 (atrophin 1)
- ATP2B1 (ATPase plasma membrane Ca2+ transporting 1)
- ATP2C1 (ATPase secretory pathway Ca2+ transporting 1)
- ATP6V0C (ATPase H+ transporting V0 subunit c)
- ATP6V1C1 (ATPase H+ transporting V1 subunit C1)
- BAHCC1 (BAH domain and coiled-coil containing 1)
- BCKDK (branched chain keto acid dehydrogenase kinase)
- BCL10 (BCL10 immune signaling adaptor)
- BCLAF1 (BCL2 associated transcription factor 1)
- BCR (BCR activator of RhoGEF and GTPase)
- C2CD5 (C2 calcium dependent domain containing 5)
- CARMIL1 (capping protein regulator and myosin 1 linker 1)
- CCL25 (C-C motif chemokine ligand 25)
- CDHR1 (cadherin related family member 1)
- CFH (complement factor H)
- CLCNKB (chloride voltage-gated channel Kb)
- CLDN7 (claudin 7)
- CREB1 (cAMP responsive element binding protein 1)
- CTBP2 (C-terminal binding protein 2)
- DGAT1 (diacylglycerol O-acyltransferase 1)
- DNTTIP2 (deoxynucleotidyltransferase terminal interacting protein 2)
- DPM2 (dolichyl-phosphate mannosyltransferase subunit 2, regulatory)
- EMC7 (ER membrane protein complex subunit 7)
- EPHA3 (EPH receptor A3)
- FAM13B (family with sequence similarity 13 member B)
- FBXL12 (F-box and leucine rich repeat protein 12)
- FN1 (fibronectin 1)
- FPGS (folylpolyglutamate synthase)
- GABRA3 (gamma-aminobutyric acid type A receptor subunit alpha3)
- GGA2 (golgi associated, gamma adaptin ear containing, ARF binding protein 2)
- GPR22 (G protein-coupled receptor 22)
- GYS1 (glycogen synthase 1)
- GZMA (granzyme A)
- HBB (hemoglobin subunit beta)
- HDC (histidine decarboxylase)
- HEMK1 (HemK methyltransferase 1, mitochondrial release factors N(5)-glutamine)
- HLA-C (major histocompatibility complex, class I, C)
- INF2 (inverted formin 2)
- IRS4 (insulin receptor substrate 4)
- ITGA7 (integrin subunit alpha 7)
- ITGA8 (integrin subunit alpha 8)
- JADE2 (jade family PHD finger 2)
- JPT2 (Jupiter microtubule associated homolog 2)
- KCNH6 (potassium voltage-gated channel subfamily H member 6)
- KDM4B (lysine demethylase 4B)
- KERA (keratocan)
- KLK10 (kallikrein related peptidase 10)
- LHX1 (LIM homeobox 1)
- LMO4 (LIM domain only 4)
- MDN1 (midasin AAA ATPase 1)
- MNAT1 (MNAT1 component of CDK activating kinase)
- NPAS1 (neuronal PAS domain protein 1)
- NPAS2 (neuronal PAS domain protein 2)
- NPC1 (NPC intracellular cholesterol transporter 1)
- NPRL3 (NPR3 like, GATOR1 complex subunit)
- NQO2 (N-ribosyldihydronicotinamide:quinone dehydrogenase 2)
- NRF1 (nuclear respiratory factor 1)
- NRG2 (neuregulin 2)
- NUDT21 (nudix hydrolase 21)
- PAX4 (paired box 4)
- PHKB (phosphorylase kinase regulatory subunit beta)
- PLCE1 (phospholipase C epsilon 1)
- PPFIBP2 (PPFIB scaffold protein 2)
- PPIA (peptidylprolyl isomerase A)
- PRPF40A (pre-mRNA processing factor 40A)
- PTGES (prostaglandin E synthase)
- PTK2B (protein tyrosine kinase 2 beta)
- PTPRF (protein tyrosine phosphatase receptor type F)
- RAB11FIP2 (RAB11 family interacting protein 2)
- SLC5A6 (solute carrier family 5 member 6)
- SNCA (synuclein alpha)
- TAF6 (TATA-box binding protein associated factor 6)
- TRPM3 (transient receptor potential cation channel subfamily M member 3)
- UBQLN2 (ubiquilin 2)
- UTP14A (UTP14A small subunit processome component)
- XPNPEP2 (X-prolyl aminopeptidase 2)

Down-regulated or lower (38):
- AHCYL2 (adenosylhomocysteinase like 2)
- ALDH9A1 (aldehyde dehydrogenase 9 family member A1)
- ALDOA (aldolase, fructose-bisphosphate A)
- ANAPC5 (anaphase promoting complex subunit 5)
- ANK2 (ankyrin 2)
- ARHGAP25 (Rho GTPase activating protein 25)
- ASGR1 (asialoglycoprotein receptor 1)
- CAPN9 (calpain 9)
- CCL22 (C-C motif chemokine ligand 22)
- CCND3 (cyclin D3)
- CLEC1B (C-type lectin domain family 1 member B)
- COLGALT2 (collagen beta(1-O)galactosyltransferase 2)
- CUL9 (cullin 9)
- DKC1 (dyskerin pseudouridine synthase 1)
- DNPH1 (2'-deoxynucleoside 5'-phosphate N-hydrolase 1)
- EED (embryonic ectoderm development)
- EGFR (epidermal growth factor receptor)
- ESR1 (estrogen receptor 1)
- EYA2 (EYA transcriptional coactivator and phosphatase 2)
- GMDS (GDP-mannose 4,6-dehydratase)
- GMFB (glia maturation factor beta)
- GNAS (GNAS complex locus)
- HFE (homeostatic iron regulator)
- HNRNPH2 (heterogeneous nuclear ribonucleoprotein H2)
- HROB (homologous recombination factor with OB-fold)
- HSPH1 (heat shock protein family H (Hsp110) member 1)
- IL16 (interleukin 16)
- MELK (maternal embryonic leucine zipper kinase)
- NRAS (NRAS proto-oncogene, GTPase)
- OLFML2B (olfactomedin like 2B)
- OXCT1 (3-oxoacid CoA-transferase 1)
- PHGDH (phosphoglycerate dehydrogenase)
- PRKCI (protein kinase C iota)
- RECK (reversion inducing cysteine rich protein with kazal motifs)
- SESN1 (sestrin 1)
- TUBB6 (tubulin beta 6 class V)
- ZNF468 (zinc finger protein 468)
- ZNF586 (zinc finger protein 586)
